Organism: Homo sapiens
Source: Enrichr library LINCS L1000 Chem Pert
Set type: genes differentially expressed after treatment with a drug or compound
Resource: https://clue.io/

Up-regulated or higher (131):
ABCC6, ABCD3, ADH5, AK2, ALG8, ANKRD12, ANXA2P1, ANXA2P2, APEH, APOE, ARHGAP19, ARHGAP22, ARHGAP33, ARHGAP35, ARHGEF3, ARL6IP1, ASRGL1, BSPRY, C5, CALM3, CALY, CCL25, CCNB2, CCND2, CCR9,
CD81, CDHR1, CEP104, CEP76, CLIP1, CMAS, CPD, CTF1, DDX28, DDX4, DICER1, DTL, EDA, ELF5, EN1, EP300, ERGIC3, ERLIN1, ESR1, FBXL12, FBXO11, FBXO9, FLJ42627, FOXC2, GRN,
GTF2H3, GYS1, HAUS5, HIGD1B, HIGD2A, HNF4G, HOMER2, HS3ST3A1, HSD17B11, HSP90B1, HSPH1, HUS1, IFT122, IGHM, IL27RA, IRS4, ITGA4, ITGA7, ITGB5, KCNJ12, KIF18B, KRT4, LAP3, LDLRAP1, LMO4,
MEAK7, MELK, MOG, NEU2, NOTCH1, NPHS1, NPRL3, NR0B1, NR0B2, NR3C1, NREP, OAS1, P2RY13, PAX4, PCLAF, PDGFRA, PHGDH, PLCE1, PLSCR2, PPFIBP2, PPIA, PRPF18, PRPSAP2, PSMB5, PTK2B,
PTN, RAD50, REG1CP, RFPL2, RFX1, RGS9, SIRT3, SLC27A3, SLC29A1, SMC1A, SMYD3, SOS2, STEAP1B, TAF1A, TAF4, TANK, TBC1D1, TCP10L3, TCP11L1, TJAP1, TLCD3A, TMEM258, TRIM13, UBE2C, UBR7,
ZC3H7B, ZKSCAN4, ZNF586, ZNF780B, ZNF821, ZWILCH

Down-regulated or lower (93):
ABCG1, C2, CSH1, OPLAH, PCM1, COPE, DAAM2, HLA-DMA, SMNDC1, FBRS, ACAT1, C6orf62, SIRAL2, ABCA6, DAB1, IKBKE, CCT8, DCAF8, GGA1, BTC, CYP2A7, ADA, CLN3, FOXJ3, AASDHPPT,
DEGS1, ALPL, AFM, APPBP2, ENPP1, GCNT3, RFC5, CDC14B, EED, MAPKAPK2, HCN2, ADAMTS2, TMEM230, ARHGAP25, CHTOP, PIK3R4, GTPBP4, ESS2, ATXN7L1, ABCD1, AKAP1, USP6NL, EGFR, DRAM1, NUS1P3,
ELP5, SATB1, HIKESHI, ALDH7A1, KIF14, IPO13, CCL18, CCDC28B, CERS4, GYG2, NALF2, LINC00652, ACTL8, RECK, CPS1, CHN2, CFLAR, DEPDC5, FH, DBP, SLITRK2, MTERF3, CNN3, DR1, CACNB1,
CCT3, STAT5B, BABAM2, CSNK1G1, ARF1, INPP1, AICDA, ABLIM1, CDC42BPA, TWF2, DKK3, AP1M2, HRK, FAM13A, DDX3X, ASXL2, CD8B, UBE2J1

Set: CPC009 HA1E 6H-BRD-K40373196-10.0
